# LJP007 HEPG2 24H-tanespimycin-10

Organism: Homo sapiens
Source: Enrichr library LINCS L1000 Chem Pert
Set type: genes differentially expressed after treatment with a drug or compound
Resource: https://clue.io/

Up-regulated or higher (71):
- IFT57 (intraflagellar transport 57)
- TSPYL5 (TSPY like 5)
- RNF114 (ring finger protein 114)
- TXNIP (thioredoxin interacting protein)
- HSPA1A (heat shock protein family A (Hsp70) member 1A)
- BAG3 (BAG cochaperone 3)
- BTN3A2 (butyrophilin subfamily 3 member A2)
- STEAP1 (STEAP family member 1)
- PDLIM1 (PDZ and LIM domain 1)
- SIDT2 (SID1 transmembrane family member 2)
- HOXB2 (homeobox B2)
- RGS10 (regulator of G protein signaling 10)
- TMC5 (transmembrane channel like 5)
- FNBP1 (formin binding protein 1)
- ATP1B1 (ATPase Na+/K+ transporting subunit beta 1)
- HSPB8 (heat shock protein family B (small) member 8)
- QPCT (glutaminyl-peptide cyclotransferase)
- ARL6IP5 (ARF like GTPase 6 interacting protein 5)
- STOM (stomatin)
- NAP1L1 (nucleosome assembly protein 1 like 1)
- HECA (HECA ribonucleoprotein granule regulator)
- SCPEP1 (serine carboxypeptidase 1)
- LEF1 (lymphoid enhancer binding factor 1)
- MARCHF8 (membrane associated ring-CH-type finger 8)
- SPTLC2 (serine palmitoyltransferase long chain base subunit 2)
- SFPQ (splicing factor proline and glutamine rich)
- MYO10 (myosin X)
- HSPA8 (heat shock protein family A (Hsp70) member 8)
- CCNG1 (cyclin G1)
- CD47 (CD47 molecule)
- HEXIM1 (HEXIM P-TEFb complex subunit 1)
- NEFH (neurofilament heavy chain)
- SGCB (sarcoglycan beta)
- ADAM28 (ADAM metallopeptidase domain 28)
- AMACR (alpha-methylacyl-CoA racemase)
- MEF2C (myocyte enhancer factor 2C)
- CPQ (carboxypeptidase Q)
- SLC46A3 (solute carrier family 46 member 3)
- DUSP14 (dual specificity phosphatase 14)
- PHACTR2 (phosphatase and actin regulator 2)
- BBX (BBX high mobility group box domain containing)
- MPPED2 (metallophosphoesterase domain containing 2)
- LDLRAP1 (low density lipoprotein receptor adaptor protein 1)
- NRCAM (neuronal cell adhesion molecule)
- SARAF (store-operated calcium entry associated regulatory factor)
- SYPL1 (synaptophysin like 1)
- RYBP (RING1 and YY1 binding protein)
- DAB2 (DAB adaptor protein 2)
- FLRT2 (fibronectin leucine rich transmembrane protein 2)
- ELP1 (elongator acetyltransferase complex subunit 1)
- FOXJ3 (forkhead box J3)
- GREB1 (growth regulating estrogen receptor binding 1)
- RAPGEF2 (Rap guanine nucleotide exchange factor 2)
- MKRN1 (makorin ring finger protein 1)
- UBXN7 (UBX domain protein 7)
- GOLM1 (golgi membrane protein 1)
- DAPK1 (death associated protein kinase 1)
- SERINC5 (serine incorporator 5)
- SECISBP2L (SECIS binding protein 2 like)
- KIF5C (kinesin family member 5C)
- SLC4A4 (solute carrier family 4 member 4)
- PAPOLA (poly(A) polymerase alpha)
- HSPB1 (heat shock protein family B (small) member 1)
- SLC25A36 (solute carrier family 25 member 36)
- SERPINA3 (serpin family A member 3)
- SPEN (spen family transcriptional repressor)
- TXNL4B (thioredoxin like 4B)
- SRGN (serglycin)
- KLHL24 (kelch like family member 24)
- RAB11FIP1 (RAB11 family interacting protein 1)
- TBC1D4 (TBC1 domain family member 4)

Down-regulated or lower (64):
- ACAT2 (acetyl-CoA acetyltransferase 2)
- ARFIP2 (ARF interacting protein 2)
- BCCIP (BRCA2 and CDKN1A interacting protein)
- BID (BH3 interacting domain death agonist)
- C2CD5 (C2 calcium dependent domain containing 5)
- CCN1 (cellular communication network factor 1)
- CCN2 (cellular communication network factor 2)
- CD24 (CD24 molecule)
- CFD (complement factor D)
- CHAC1 (ChaC glutathione specific gamma-glutamylcyclotransferase 1)
- CHI3L1 (chitinase 3 like 1)
- CHST2 (carbohydrate sulfotransferase 2)
- CNN3 (calponin 3)
- COL1A2 (collagen type I alpha 2 chain)
- CSTA (cystatin A)
- CXCL14 (C-X-C motif chemokine ligand 14)
- CYCS (cytochrome c, somatic)
- DESI1 (desumoylating isopeptidase 1)
- DHRS2 (dehydrogenase/reductase 2)
- DUSP6 (dual specificity phosphatase 6)
- EIF5 (eukaryotic translation initiation factor 5)
- EMG1 (EMG1 N1-specific pseudouridine methyltransferase)
- ERGIC2 (ERGIC and golgi 2)
- F3 (coagulation factor III, tissue factor)
- HILPDA (hypoxia inducible lipid droplet associated)
- ID1 (inhibitor of DNA binding 1)
- IER3 (immediate early response 3)
- IGKC (immunoglobulin kappa constant)
- JCHAIN (joining chain of multimeric IgA and IgM)
- KRCC1 (lysine rich coiled-coil 1)
- MEA1 (male-enhanced antigen 1)
- MELK (maternal embryonic leucine zipper kinase)
- METRN (meteorin, glial cell differentiation regulator)
- MPZL2 (myelin protein zero like 2)
- MRPL12 (mitochondrial ribosomal protein L12)
- MZB1 (marginal zone B and B1 cell specific protein)
- NEFL (neurofilament light chain)
- NTS (neurotensin)
- ORMDL2 (ORMDL sphingolipid biosynthesis regulator 2)
- PDGFRA (platelet derived growth factor receptor alpha)
- PHLDA1 (pleckstrin homology like domain family A member 1)
- PLAU (plasminogen activator, urokinase)
- POLR2I (RNA polymerase II subunit I)
- POSTN (periostin)
- PPP1R14B (protein phosphatase 1 regulatory inhibitor subunit 14B)
- PPP2R3C (protein phosphatase 2 regulatory subunit B''gamma)
- PYCARD (PYD and CARD domain containing)
- RBM34 (RNA binding motif protein 34)
- RECQL (RecQ like helicase)
- RFTN1 (raftlin, lipid raft linker 1)
- RND3 (Rho family GTPase 3)
- RNF128 (ring finger protein 128)
- S100P (S100 calcium binding protein P)
- SCAND1 (SCAN domain containing 1)
- SERPINE1 (serpin family E member 1)
- TAF10 (TATA-box binding protein associated factor 10)
- TAGLN (transgelin)
- THBD (thrombomodulin)
- THBS1 (thrombospondin 1)
- TIMM8B (translocase of inner mitochondrial membrane 8 homolog B)
- TMEM158 (transmembrane protein 158)
- TMEM223 (transmembrane protein 223)
- UCP2 (uncoupling protein 2)
- ZMIZ1 (zinc finger MIZ-type containing 1)
